CRCGN011_HEPG2_24H:K11
Homo sapiens, Harmonizome dataset Carcinogenome Chemical Perturbation Carcinogenicity Signatures

vorinostat 1.25 um perturbation at 24 h in HEPG2 (Carcinogenome)

Set type: small molecule perturbation
Association: gene-small molecule perturbation associations by differential expression of gene following small molecule perturbation
Measurement: gene expression by L1000 assay

Increased expression (327):
UBQLN2, UBE2L6, FOXO4, CBR1, PRKCD, HSPA1A, DNM1, CDPF1, GPER1, CEBPZ, ALDOC, SKIC2, CIAO3, MYC, ABCC5, CLPX, NMU, EPHB2, LGMN, NOTCH1, AMDHD2, POLD4, HMG20B, LCN2, RRS1,
LSR, EXOSC4, MVP, STX1A, MYLK, STK10, H2BC12, P4HTM, MAP7, MLLT11, RPP38, BMP4, TCEA2, DUSP6, WDR44, NCOA3, ST3GAL5, DFFA, RPS6KA1, GNAI2, PLS1, COG7, IGF1R, HMOX1, AARS1,
CARMIL1, LIN37, TYW2, SNPH, TRAPPC6A, MACO1, TAC4, LAMA5, ABCG1, FKBP14, FHIT, LEMD3, SSBP2, STXBP1, ICAM1, IFT140, GCC2, NDRG1, TNFRSF13B, NR1H2, ACKR3, PECR, KCNK3, CRIPT, YPEL5,
PTMS, CRK, BNIP3L, FCHO1, ZDHHC6, GDI1, CRIP2, BAMBI, SPSB3, ARFIP2, SCGN, UNC93B1, CALM3, RNF167, DOK7, CYTH1, WNT11, JADE2, POLG2, DNAJB1, RSU1, PBXIP1, AKR1C3, CDH22, HDAC4,
VAT1, CCL24, LPCAT3, WDR25, EIF2AK3, GLCE, SLC25A44, SEC62, H2AC6, PPARG, MXI1, SYTL2, SLC8B1, ZBTB22, MAGT1, SHC1, TBCCD1, LPCAT4, GFOD1, SNCG, ROGDI, DYNC2I1, TRIB1, VAMP8, DACH1,
SRD5A1, ADGRG1, NIT1, TNFSF10, FBXO2, DDX23, PTPN12, UBE2W, SH3BP5, ZNF91, GPR162, PLCH2, TCEAL9, CDA, USP6NL, TIPARP, DNM3, KCTD17, BIRC2, LBR, ELAPOR1, RUSC2, CCP110, KLHL9, MRTFB,
DEFA6, GPR137B, PLPP6, GALNT8, DSE, SEMA3F, INSM1, JRKL, ICAM5, GDPD5, EPHA3, MT1F, HPCAL1, TPD52-MRPS28, CYP4F3, SHARPIN, RPS6KB2, ZMAT4, SMAD6, NR5A1, SETD3, SCGB1D1, TMEM50A, SLC10A3, ABHD4,
PJA1, PIK3R2, GOLGA2, ZC2HC1A, PCSK1N, CASP9, ELL, BORCS6, ZC3H3, YIPF3, TNFRSF21, UNKL, NOL3, CRYM, INTS3, GLRX, BEX3, RASL11B, NAB2, REPS2, SLC17A5, TREM2, DCTN1, PRICKLE3, EXOC2,
HS2ST1, ELOB, CA2, WBP1L, CACNA1B, HSF1, FAM131A, TGFBR2, GSTP1, MAGED2, RASA4, VPS28, LMF1, ABCC1, LITAF, FUCA1, TUFT1, RNF111, TMEM14A, COX7A2L, PPP2R5B, ABHD6, LTB, CD9, SFXN1,
CNPY4, HPSE, MYLIP, CORO1A, SCARB1, SARAF, PLA2G15, C1QA, NPR1, CAMK1D, DYRK3, CGRRF1, FNDC3B, TMEM184B, SEMA6C, GOLPH3L, EFR3A, UBXN7, ADAM9, ATG101, F11R, SBDS, ZNF107, NOSIP, BCL2L1,
PFKFB3, CTSB, CLPTM1, RUBCN, ZCCHC10, HCFC1R1, NME7, BIN3, SSTR3, HPCA, NGB, IGFBP3, DYNLT1, PPP4R3B, FAF2, DOHH, SLCO2B1, BBX, AP3M2, EBI3, AVPI1, CDKN1C, POM121, IFT20, TIMM22,
MAPRE3, RAB21, GAL3ST1, HSPB1, RUSF1, EFNB1, CLEC16A, SIX1, CORO2A, SYNDIG1, EGR1, DBN1, TLE5, TM9SF2, PDLIM7, AP2M1, GAL3ST4, FXYD7, SPINK4, NFKBIL1, SPATS2, NCDN, PCSK1, MLF2, CLCF1,
BBC3, PARP6, DDX10, ATG2A, TERF1, ALKBH4, CCNJL, CRX, ZSCAN16, CDIPT, LHX6, TNFAIP8, RPA3, CXXC4, DGCR2, ZNF212, SGF29, IDUA, RLIG1, TXNRD1, NECAP1, ZMIZ1, SAP30L, ITGA6, GTF2H3,
TUSC2, TMEM165

Decreased expression (378):
IARS2, PSMG1, SLC5A6, CD320, TCTN1, CNDP2, HMGCS1, TLCD3A, NUP85, MRPS16, UBE2C, PCCB, PGM1, PPP2R3C, PLK1, SPAG7, SUV39H1, LOC124907782, CDC20, KEAP1, RPIA, CCNA2, BDH1, GALE, FAIM,
C5, ADI1, PLOD3, SOAT2, CDK4, SCAND1, SACM1L, ZW10, STAP2, TCERG1, SLC7A5, LRRC41, NNT, MRPS7, LDHD, TATDN2, MACF1, TARBP1, GYS1, DERA, POLE2, CHEK1, GTPBP6, TMEM109, GNAS,
HADH, RRAGA, PCBD1, TTC19, SLC25A13, KIF14, SLC35F2, FOXM1, DEPDC1, SPAG4, TMEM97, TERT, ANXA7, MSMO1, YME1L1, PLA1A, TPM1, NFKBIA, AURKA, MYBL2, MSL1, HMGCR, TROAP, ITGB5, DNAJC9,
SPG7, OXA1L, CAPN3, FOSL1, PKIG, FIS1, PPIE, PROSER1, SLC35B1, DCK, ITGAE, POLA2, ENDOG, KLHL21, SQOR, IDE, ATMIN, ZBED1, IDI1, USP13, PNPLA3, VDAC1, SLC30A10, CSE1L, EXOSC8,
CD99, PEBP1, CASP7, NVL, THOC1, HMGN2, RFNG, PSMB8, GRWD1, WDR7, ACTN2, THBS2, LNX1, PCYT2, MIS18A, MRPL58, LANCL2, IPO5, PARP1, OXCT1, FBXO7, SRMS, RCOR3, HMGA2, FKRP,
KIF15, MTHFSD, FAM111A, SLC25A10, ACSS3, MED24, PEG3, LYRM1, FIRRM, BIRC5, MELK, NAT9, SLC4A4, SUMO4, POLE, ZIM2, UQCC1, COCH, CNTLN, ANXA6, MTR, PSMA3, PAIP1, DHX29, MLC1,
LRRC2, RPL3L, ANAPC1, KIF4A, ABT1, RBM14-RBM4, SREK1, FDFT1, SLC35E2B, GNPDA1, MRPL23, PDCD6IP, RFC3, CPNE3, MTG1, WASHC4, ABL1, DLAT, PHF11, RCC1L, WEE1, TMEM94, GSTCD, RWDD2B, SUPV3L1,
HACD1, MCM5, FBXW4, CDC25B, KRT34, DNA2, SERPINF1, DDR2, LAD1, PPIC, NEK3, MYH2, ZDHHC7, ITIH2, HDDC2, USP22, JPT1, LRIG1, WDR77, KRT33A, KIAA1549L, PARN, EIF5, DNAJC15, MAGED4B,
TIMM9, MSRA, RNPEP, TYRP1, ZNF318, ZBTB35, BCL7B, SLF2, CENPE, BARD1, KLHL41, TRIP13, CKMT2, SLC38A10, HMGXB4, ECH1, MYL3, CENPA, ADSL, PCNT, HJURP, SMARCD2, CDC25A, PARP4, PKNOX2,
SUCLG2, ITFG1, TEX30, GYG2, NID1, COX7A1, TIMM8B, ZZZ3, PIEZO1, ASF1B, KRT31, CDK12, TOMM34, PRKRA, ATP2A1, NSMAF, PGLS, DAPL1, CASQ1, NUDT13, FADS2, TRIB3, HAS2, PIP4K2B, POLR1A,
AIFM1, ASPSCR1, MLH1, SNRPA, PPP2R3B, GTPBP8, DDX50, NDUFA10, PRPSAP1, CASC3, PGC, H2AX, PPP1R8, NLRX1, TRDN, ATP5MC1, PLEKHJ1, CTSO, RTRAF, SOAT1, SYPL1, SCMH1, UBE2A, MGST2, DKK1,
DHX30, LHFPL6, GATA4, PYGM, SMPX, ASPM, STARD13, TRMT5, DTYMK, PHIP, CPSF7, NLGN4Y, CRYZ, PUM3, UQCRFS1, VGLL3, HLA-DOB, SLC25A6, YKT6, NDUFS1, DPP3, ITGB1BP2, CKM, RELB, COX10,
RBM34, FXN, POLR2I, DHX35, SSH1, DSN1, RBL1, XPO1, NEIL3, FANCG, ZNF451, DAZAP1, CSRP3, CHFR, KPNA3, USP9Y, AIDA, RNPEPL1, AP1S2, MAP3K6, MYD88, PXMP2, ACOT2, SCFD1, NUP88,
ILKAP, ZC3H14, DHCR7, ECI2, ZXDC, SCAF8, LGALS7B, DUS1L, MAPK13, ENO3, PADI2, CDK1, MTCH2, CTCF, EMC8, USP1, CHL1, CHPT1, CDK7, NIT2, CD207, FGL1, TCHH, FNBP4, NID2,
GTSE1, ATIC, HMGN3, SEPTIN9, AKAP17A, CYP51A1, CPB2, NEK2, COQ6, PSMA1, SLC6A16, PHTF1, TMEM11, RYR3, PIGN, HMGB2, ENOX1, DNAJC11, MARCHF5, DONSON, DARS2, PCK2, HSPD1, MANEA, LSM8,
DPF3, MTOR, POLK
